# BRD-K86899078_-666_MCF7_24.0_h_10.0_um

Organism: Homo sapiens
Source: Harmonizome dataset LINCS L1000 CMAP Signatures of Differentially Expressed Genes for Small Molecules
Set type: small molecule perturbation
Association: gene-small molecule associations by differential expression of gene following small molecule perturbation
Measurement: gene expression by L1000 assay

Increased expression (136):
- 1060P11.3
- AAMDC (adipogenesis associated Mth938 domain containing)
- ADGRE5 (adhesion G protein-coupled receptor E5)
- ADM (adrenomedullin)
- AKAP12 (A-kinase anchoring protein 12)
- ALDOC (aldolase, fructose-bisphosphate C)
- ANGPTL4 (angiopoietin like 4)
- APBB2 (amyloid beta precursor protein binding family B member 2)
- AREG (amphiregulin)
- ARL4C (ARF like GTPase 4C)
- ASPH (aspartate beta-hydroxylase)
- ASS1 (argininosuccinate synthase 1)
- ATF3 (activating transcription factor 3)
- B4GALT5 (beta-1,4-galactosyltransferase 5)
- BTG1 (BTG anti-proliferation factor 1)
- CAPG (capping actin protein, gelsolin like)
- CCN2 (cellular communication network factor 2)
- CCN5 (cellular communication network factor 5)
- CCNG2 (cyclin G2)
- CD163 (CD163 molecule)
- CD36 (CD36 molecule (CD36 blood group))
- CD9 (CD9 molecule)
- CDKN1A (cyclin dependent kinase inhibitor 1A)
- CDKN1C (cyclin dependent kinase inhibitor 1C)
- CFD (complement factor D)
- COL1A1 (collagen type I alpha 1 chain)
- CPT1A (carnitine palmitoyltransferase 1A)
- CTSL (cathepsin L)
- DDIT4 (DNA damage inducible transcript 4)
- DEPP1 (DEPP autophagy regulator 1)
- DPYSL2 (dihydropyrimidinase like 2)
- DUSP1 (dual specificity phosphatase 1)
- DUSP4 (dual specificity phosphatase 4)
- EGLN3 (egl-9 family hypoxia inducible factor 3)
- ENO2 (enolase 2)
- ENPP1 (ectonucleotide pyrophosphatase/phosphodiesterase 1)
- EPAS1 (endothelial PAS domain protein 1)
- EPHX1 (epoxide hydrolase 1)
- FAXDC2 (fatty acid hydroxylase domain containing 2)
- FN1 (fibronectin 1)
- FOXO4 (forkhead box O4)
- FTH1 (ferritin heavy chain 1)
- FXYD6 (FXYD domain containing ion transport regulator 6)
- GABBR1 (gamma-aminobutyric acid type B receptor subunit 1)
- GBP2 (guanylate binding protein 2)
- GLRX (glutaredoxin)
- HLA-E (major histocompatibility complex, class I, E)
- HSD17B11 (hydroxysteroid 17-beta dehydrogenase 11)
- HSPA6 (heat shock protein family A (Hsp70) member 6)
- IFI27 (interferon alpha inducible protein 27)
- IFI6 (interferon alpha inducible protein 6)
- IFITM1 (interferon induced transmembrane protein 1)
- IGF2BP3 (insulin like growth factor 2 mRNA binding protein 3)
- IL32 (interleukin 32)
- IRF9 (interferon regulatory factor 9)
- ISG15 (ISG15 ubiquitin like modifier)
- ISG20 (interferon stimulated exonuclease gene 20)
- KDM5B (lysine demethylase 5B)
- KLF10 (KLF transcription factor 10)
- KLF6 (KLF transcription factor 6)
- KLHL24 (kelch like family member 24)
- L1CAM (L1 cell adhesion molecule)
- LGALS1 (galectin 1)
- LIPA (lipase A, lysosomal acid type)
- LITAF (lipopolysaccharide induced TNF factor)
- LPIN1 (lipin 1)
- MFAP2 (microfibril associated protein 2)
- MFAP5 (microfibril associated protein 5)
- NCAM1 (neural cell adhesion molecule 1)
- NDFIP1 (Nedd4 family interacting protein 1)
- NDRG1 (N-myc downstream regulated 1)
- NELL2 (neural EGFL like 2)
- NUCB2 (nucleobindin 2)
- P2RX4 (purinergic receptor P2X 4)
- PCK1 (phosphoenolpyruvate carboxykinase 1)
- PCSK1N (proprotein convertase subtilisin/kexin type 1 inhibitor)
- PDE8B (phosphodiesterase 8B)
- PEG10 (paternally expressed 10)
- PIM1 (Pim-1 proto-oncogene, serine/threonine kinase)
- PLIN2 (perilipin 2)
- PMP22 (peripheral myelin protein 22)
- PRAF2 (PRA1 domain family member 2)
- PRSS8 (serine protease 8)
- PYGL (glycogen phosphorylase L)
- RAB29 (RAB29, member RAS oncogene family)
- RABAC1 (Rab acceptor 1)
- RBP4 (retinol binding protein 4)
- REEP1 (receptor accessory protein 1)
- RHOB (ras homolog family member B)
- RHOC (ras homolog family member C)
- RIMS3 (regulating synaptic membrane exocytosis 3)
- RNASE1 (ribonuclease A family member 1, pancreatic)
- RNF128 (ring finger protein 128)
- RRAS (RAS related)
- RTN1 (reticulon 1)
- S100A4 (S100 calcium binding protein A4)
- SAT1 (spermidine/spermine N1-acetyltransferase 1)
- SCARB2 (scavenger receptor class B member 2)
- SCGB1D2 (secretoglobin family 1D member 2)
- SCGB2A2 (secretoglobin family 2A member 2)
- SDC4 (syndecan 4)
- SELENBP1 (selenium binding protein 1)
- SERPING1 (serpin family G member 1)
- SERPINI1 (serpin family I member 1)
- SFRP4 (secreted frizzled related protein 4)
- SLC11A2 (solute carrier family 11 member 2)
- SLC2A3 (solute carrier family 2 member 3)
- SLC2A6 (solute carrier family 2 member 6)
- SLC67A1 (solute carrier family 67 member 1)
- SLC6A8 (solute carrier family 6 member 8)
- SLC7A7 (solute carrier family 7 member 7)
- SOX4 (SRY-box transcription factor 4)
- STON1 (stonin 1)
- SULT1A1 (sulfotransferase family 1A member 1)
- SULT1A2 (sulfotransferase family 1A member 2)
- SYNE3 (spectrin repeat containing nuclear envelope family member 3)
- SYT1 (synaptotagmin 1)
- TFPI (tissue factor pathway inhibitor)
- THBS2 (thrombospondin 2)
- TMSB15A (thymosin beta 15A)
- TNFSF10 (TNF superfamily member 10)
- TPP1 (tripeptidyl peptidase 1)
- TRD (T cell receptor delta locus)
- TRDV3 (T cell receptor delta variable 3)
- TRIM2 (tripartite motif containing 2)
- TSC22D1 (TSC22 domain family member 1)
- TUBB2A (tubulin beta 2A class IIa)
- TXNIP (thioredoxin interacting protein)
- TXNRD1 (thioredoxin reductase 1)
- UBE2L6 (ubiquitin conjugating enzyme E2 L6)
- UCHL1 (ubiquitin C-terminal hydrolase L1)
- VNN1 (vanin 1)
- WIPI1 (WD repeat domain, phosphoinositide interacting 1)
- XIST (X inactive specific transcript)
- YPEL5 (yippee like 5)
- ZNF91 (zinc finger protein 91)

Decreased expression (127):
- ADI1 (acireductone dioxygenase 1)
- ASF1B (anti-silencing function 1B histone chaperone)
- ATAD2 (ATPase family AAA domain containing 2)
- ATF5 (activating transcription factor 5)
- AURKA (aurora kinase A)
- BCLAF1 (BCL2 associated transcription factor 1)
- BIRC5 (baculoviral IAP repeat containing 5)
- BRCA1 (BRCA1 DNA repair associated)
- BUB1 (BUB1 mitotic checkpoint serine/threonine kinase)
- C1QBP (complement C1q binding protein)
- CCNA2 (cyclin A2)
- CDC25A (cell division cycle 25A)
- CDC45 (cell division cycle 45)
- CDC6 (cell division cycle 6)
- CDCA8 (cell division cycle associated 8)
- CDK1 (cyclin dependent kinase 1)
- CDT1 (chromatin licensing and DNA replication factor 1)
- CENPM (centromere protein M)
- CENPN (centromere protein N)
- CENPU (centromere protein U)
- CEP55 (centrosomal protein 55)
- CHEK2 (checkpoint kinase 2)
- CKS1B (CDC28 protein kinase regulatory subunit 1B)
- CSE1L (chromosome segregation 1 like)
- DBF4 (DBF4-CDC7 kinase regulatory subunit)
- DCK (deoxycytidine kinase)
- DCPH1 (damage control phosphatase 1)
- DDX21 (DExD-box helicase 21)
- DEFB1 (defensin beta 1)
- DKC1 (dyskerin pseudouridine synthase 1)
- DNAJC9 (DnaJ heat shock protein family (Hsp40) member C9)
- DPH2 (diphthamide biosynthesis 2)
- DSCC1 (DNA replication and sister chromatid cohesion 1)
- DUT (deoxyuridine triphosphatase)
- EED (embryonic ectoderm development)
- ESPL1 (extra spindle pole bodies like 1, separase)
- FABP5 (fatty acid binding protein 5)
- FANCI (FA complementation group I)
- FEN1 (flap structure-specific endonuclease 1)
- FOXM1 (forkhead box M1)
- GINS1 (GINS complex subunit 1)
- GINS2 (GINS complex subunit 2)
- H2AX (H2A.X variant histone)
- HMGB2 (high mobility group box 2)
- HNRNPAB (heterogeneous nuclear ribonucleoprotein A/B)
- ICAM3 (intercellular adhesion molecule 3)
- KIF2C (kinesin family member 2C)
- KLK10 (kallikrein related peptidase 10)
- KRT13 (keratin 13)
- LIG1 (DNA ligase 1)
- LTF (lactotransferrin)
- LY6D (lymphocyte antigen 6 family member D)
- MAD2L1 (mitotic arrest deficient 2 like 1)
- MAK16 (MAK16 homolog)
- MCM10 (minichromosome maintenance 10 replication initiation factor)
- MCM2 (minichromosome maintenance complex component 2)
- MCM4 (minichromosome maintenance complex component 4)
- MCM5 (minichromosome maintenance complex component 5)
- MCM7 (minichromosome maintenance complex component 7)
- MELK (maternal embryonic leucine zipper kinase)
- MRPS16 (mitochondrial ribosomal protein S16)
- MYBL1 (MYB proto-oncogene like 1)
- NCAPG2 (non-SMC condensin II complex subunit G2)
- NCAPH (non-SMC condensin I complex subunit H)
- NEK2 (NIMA related kinase 2)
- NEMP1 (nuclear envelope integral membrane protein 1)
- NOLC1 (nucleolar and coiled-body phosphoprotein 1)
- NOP16 (NOP16 nucleolar protein)
- NOP56 (NOP56 ribonucleoprotein)
- NRIP1 (nuclear receptor interacting protein 1)
- NUDT1 (nudix hydrolase 1)
- NUDT15 (nudix hydrolase 15)
- NUP62 (nucleoporin 62)
- NUP98 (nucleoporin 98 and 96 precursor)
- ODC1 (ornithine decarboxylase 1)
- PAICS (phosphoribosylaminoimidazole carboxylase and phosphoribosylaminoimidazolesuccinocarboxamide synthase)
- PARP2 (poly(ADP-ribose) polymerase 2)
- PAXIP1 (PAX interacting protein 1)
- PBK (PDZ binding kinase)
- PCLAF (PCNA clamp associated factor)
- PCNA (proliferating cell nuclear antigen)
- PLK1 (polo like kinase 1)
- PLK4 (polo like kinase 4)
- PNN (pinin, desmosome associated protein)
- POLE2 (DNA polymerase epsilon 2, accessory subunit)
- POLE3 (DNA polymerase epsilon 3, accessory subunit)
- PPIF (peptidylprolyl isomerase F)
- PPIH (peptidylprolyl isomerase H)
- PRC1 (protein regulator of cytokinesis 1)
- PRPF4 (pre-mRNA splicing tri-snRNP complex factor PRPF4)
- PSMG1 (proteasome assembly chaperone 1)
- PTDSS1 (phosphatidylserine synthase 1)
- RACGAP1 (Rac GTPase activating protein 1)
- RAD51AP1 (RAD51 associated protein 1)
- RELN (reelin)
- RFC3 (replication factor C subunit 3)
- RHCG (Rh family C glycoprotein)
- RRM1 (ribonucleotide reductase catalytic subunit M1)
- RRP12 (ribosomal RNA processing 12 homolog)
- RRS1 (regulator of ribosome synthesis 1)
- S100A7 (S100 calcium binding protein A7)
- SCEL (sciellin)
- SERPINB2 (serpin family B member 2)
- SHCBP1 (SHC binding and spindle associated 1)
- SLBP (stem-loop histone mRNA binding protein)
- SMC2 (structural maintenance of chromosomes 2)
- SMC4 (structural maintenance of chromosomes 4)
- SPDL1 (spindle apparatus coiled-coil protein 1)
- SPR (sepiapterin reductase)
- SRM (spermidine synthase)
- SRSF10 (serine and arginine rich splicing factor 10)
- SRSF7 (serine and arginine rich splicing factor 7)
- SUV39H1 (SUV39H1 histone lysine methyltransferase)
- TACC3 (transforming acidic coiled-coil containing protein 3)
- TACSTD2 (tumor associated calcium signal transducer 2)
- TIMELESS (timeless circadian regulator)
- TMPO (thymopoietin)
- TOP2A (DNA topoisomerase II alpha)
- TPX2 (TPX2 microtubule nucleation factor)
- TRIP13 (thyroid hormone receptor interactor 13)
- TSPYL5 (TSPY like 5)
- TYMS (thymidylate synthetase)
- UBE2C (ubiquitin conjugating enzyme E2 C)
- UBE2S (ubiquitin conjugating enzyme E2 S)
- VRK1 (VRK serine/threonine kinase 1)
- WDR12 (WD repeat domain 12)
- ZWINT (ZW10 interacting kinetochore protein)
